CPC020 PC3 6H-BRD-K60895275-10.0
Homo sapiens, Enrichr library LINCS L1000 Chem Pert

Set type: genes differentially expressed after treatment with a drug or compound
Resource: https://clue.io/

Up-regulated or higher (80):
A4GALT, ABCA1, ACO2, AGRN, AKAP8L, AKAP9, ALDOB, AMT, AMZ2, ANGEL2, ANKRD12, ANKRD17, APBA1, APEH, APPBP2, ATAD2, AURKA, AURKB, B3GNT1, C6orf62, CACNB2, CAPRIN1, CASKIN2, CASP1, CCDC22,
CCKAR, CCNF, CCR3, CD81, CDC40, CEP290, CLN3, CMPK1, CPNE3, CRBN, CYLD, DAP, DBH, DICER1, DKC1, DLG1, EIF4E2, EP300, EPOR, FAM149B1, FN1, FNDC4, FOXC2, FUBP1, GPR22,
HADHA, HEMK1, HNRNPDL, HOXB9, HSPH1, IGHM, ITGB3, LMX1B, LRPAP1, MELK, MTERF3, MVP, NOTCH1, NREP, OGFRL1, PAGR1, PHGDH, PKP3, PMM2, PPP2R5C, PTK2B, SLC30A3, SMC1A, SMNDC1, SYNGR3,
TAOK1, TBXA2R, TMEM97, TRAPPC3, VIPAS39

Down-regulated or lower (27):
- NENF (neudesin neurotrophic factor)
- PPARG (peroxisome proliferator activated receptor gamma)
- ZSWIM1 (zinc finger SWIM-type containing 1)
- GOLT1B (golgi transport 1B)
- ASGR1 (asialoglycoprotein receptor 1)
- SMYD3 (SET and MYND domain containing 3)
- ZSCAN5A (zinc finger and SCAN domain containing 5A)
- AURKA (aurora kinase A)
- HIF3A (hypoxia inducible factor 3 subunit alpha)
- ZSCAN2 (zinc finger and SCAN domain containing 2)
- ZWILCH (zwilch kinetochore protein)
- CDK16 (cyclin dependent kinase 16)
- SERPINB3 (serpin family B member 3)
- COPS8 (COP9 signalosome subunit 8)
- SRPK3 (SRSF protein kinase 3)
- ADCY9 (adenylate cyclase 9)
- ID4 (inhibitor of DNA binding 4)
- ZSCAN18 (zinc finger and SCAN domain containing 18)
- LSR (lipolysis stimulated lipoprotein receptor)
- LHCGR (luteinizing hormone/choriogonadotropin receptor)
- HAUS7 (HAUS augmin like complex subunit 7)
- DLEC1 (DLEC1 cilia and flagella associated protein)
- CAPN9 (calpain 9)
- ARID5B (AT-rich interaction domain 5B)
- OGDH (oxoglutarate dehydrogenase)
- AHR (aryl hydrocarbon receptor)
- SLC38A6 (solute carrier family 38 member 6)
